LRRC55
Homo sapiens, Harmonizome dataset CM4AI KOLF21J CRISPRi Gene Perturbation Atlas

leucine rich repeat containing 55 (NCBI Entrez Gene Database, 219527)

Set type: gene perturbation
Association: gene-gene perturbation associations by differential expression of gene A following perturbation of gene B
Measurement: gene expression by RNA-seq

Increased expression (263):
ZNF285, HES3, OR2B6, CNTNAP4, CCNB3, C8orf48, ADTRP, OR2J3, PAX3, PAX4, SULT1A4, TUBB8, ASPA, GFRA3, TXNDC8, CD274, KLRC2, NOTO, CLEC12A, FGF23, SLC5A9, NUAK2, WDR87, SLC26A4, ROBO4,
CELF3, PPBP, TNIP3, CA6, HES2, GPAT2, KIAA1755, NR4A3, NKD2, FAM161B, CCDC87, OR4E2, KRTAP13-4, SGK2, ICAM2, NLRP7, SLC22A9, RPH3A, SPRR1B, ABCG5, TDRD1, LCN15, CCDC38, B3GNT8, AVP,
CPLX1, HLA-DPA1, MYL5, ITIH4, PRR22, LPA, ZC3H11C, EPOP, ALPG, NIBAN3, PHF24, MT3, OTOF, MCHR2, CCER2, ALX1, OR1R1, GOLGA6L10, HTRA4, SMIM36, EOLA1, GNG14, FAM240A, LRRC8C-DT, CIMAP1B,
SHISAL2A, MINDY4B, MYMK, ACP4, CFAP107, H2BC3, FLACC1, MINAR2, STX11, KRT86, ANXA10, PSAPL1, FCGR2A, MAG, AKR1D1, NXPE2, RHOXF2, PRB2, DPF3, FRMD7, P2RY8, NTRK1, CD79A, NPIPB9, KRT83,
FMO3, APOBEC3H, OR1C1, ASB4, RAB36, IMPG2, GPR85, TAS1R3, RNF113B, PDE1B, NHLRC4, TMPRSS11A, GABRD, DUOX2, KLF4, TBC1D10C, WFDC9, DEFB4A, CDH15, APOC2, CXorf58, HUS1B, PACRG, OR5H14, CXCR6,
PLA2G5, PCDHGB2, NPPA, FNDC1, KCNK3, SLA2, SUPT20HL1, OPRK1, UBQLNL, GRK1, KCNS2, PRR23A, KCNN4, IBSP, IDI2, LAMB3, HSD11B1, TCAP, SLC25A34, HPCA, CLUL1, GPR149, MGP, CTSK, PRSS37,
NT5DC4, TEKT3, P2RX1, CATIP, FBXO47, TM4SF19, ASTL, PTPN22, VSTM1, ITGB3, ARL13A, HLA-DMB, ZNF648, PRAP1, NTSR2, LMX1A, NAT16, LAMP3, RAD9B, GH2, ALOX15B, PPEF2, LPAR5, SLC36A2, ACKR1,
APOL6, CACNA2D4, LRRC31, FOXG1, CEACAM20, MMP12, GREM2, TGM1, ITGAX, IFNK, TMEM255A, ANGPTL6, TSPAN32, AGBL4, LY6G5C, EIF4E1B, KIF3C, C13orf42, TBC1D10A, HPN, DHPS, FGF4, GYPE, UBN1, COPS5,
HJURP, MTHFR, SLF1, TIAM2, TAF1B, MPND, CTRL, GDPD5, OR2A42, CCDC194, KCNK2, LMBRD1, TMEM191C, WNT3, FSCN3, TMEM184B, HSD17B7, NUDT4, RFLNB, C17orf78, C11orf87, RPL7A, TRAFD1, SPATA32, UQCC5,
IHO1, SPATA45, UBE2J1, SIRT4, TTPA, CCL26, RNF169, IRS2, CFAP92, SLC30A10, MYL9, TTBK2, COG5, ZNF615, SLC7A2, LRRC58, FHL2, ABHD11, SUN2, PRMT2, FAM174B, TMEM160, SMARCD2, SNURF, FNDC3A,
FXYD1, VMP1, MTG1, CD83, BLOC1S6, THAP10, GMDS, PIGF, ANKRD39, FRMPD3, MBD5, OCEL1, KLHDC3

Decreased expression (125):
- SUMO4 (small ubiquitin like modifier 4)
- MATN4 (matrilin 4)
- LCMT2 (leucine carboxyl methyltransferase 2)
- CYP1B1 (cytochrome P450 family 1 subfamily B member 1)
- CFAP100 (cilia and flagella associated protein 100)
- ARSD (arylsulfatase D)
- H2BC13 (H2B clustered histone 13)
- RIBC2 (RIB43A domain with coiled-coils 2)
- ZNF804A (zinc finger protein 804A)
- CAPN11 (calpain 11)
- ERVFRD-1 (endogenous retrovirus group FRD member 1, envelope)
- DUSP26 (dual specificity phosphatase 26)
- DACT3 (dishevelled binding antagonist of beta catenin 3)
- CCR6 (C-C motif chemokine receptor 6)
- CA4 (carbonic anhydrase 4)
- ABCG8 (ATP binding cassette subfamily G member 8)
- GAPDHS (glyceraldehyde-3-phosphate dehydrogenase, spermatogenic)
- MEDAG (mesenteric estrogen dependent adipogenesis)
- TRIM73 (tripartite motif containing 73)
- SLC8A3 (solute carrier family 8 member A3)
- GRAPL (GRB2 related adaptor protein like)
- UPP2 (uridine phosphorylase 2)
- NAGS (N-acetylglutamate synthase)
- BLOC1S3 (biogenesis of lysosomal organelles complex 1 subunit 3)
- CNTN2 (contactin 2)
- CD38 (CD38 molecule)
- WNK4 (WNK lysine deficient protein kinase 4)
- TRIM72 (tripartite motif containing 72)
- IGFL4 (IGF like family member 4)
- KLHL34 (kelch like family member 34)
- NXPH3 (neurexophilin 3)
- BAZ2B (bromodomain adjacent to zinc finger domain 2B)
- DNAH12 (dynein axonemal heavy chain 12)
- HAO2 (hydroxyacid oxidase 2)
- CFAP47 (cilia and flagella associated protein 47)
- ITGA10 (integrin subunit alpha 10)
- OCM (oncomodulin)
- CFAP61 (cilia and flagella associated protein 61)
- MXRA5 (matrix remodeling associated 5)
- SCNN1D (sodium channel epithelial 1 subunit delta)
- SPMAP2L (sperm microtubule associated protein 2 like)
- GBX2 (gastrulation brain homeobox 2)
- P2RX3 (purinergic receptor P2X 3)
- ELAPOR1 (endosome-lysosome associated apoptosis and autophagy regulator 1)
- FOXP2 (forkhead box P2)
- BTNL2 (butyrophilin like 2)
- TSLP (thymic stromal lymphopoietin)
- OAF (out at first homolog)
- BLNK (B cell linker)
- REP15 (RAB15 effector protein)
- ACTL6B (actin like 6B)
- FRAT1 (FRAT regulator of Wnt signaling pathway 1)
- PYY (peptide YY)
- APOBEC3B (apolipoprotein B mRNA editing enzyme catalytic subunit 3B)
- CENPVL3 (centromere protein V like 3)
- UHRF2 (ubiquitin like with PHD and ring finger domains 2)
- NINJ2 (ninjurin 2)
- RGS14 (regulator of G protein signaling 14)
- SPMIP4 (sperm microtubule inner protein 4)
- NEMP1 (nuclear envelope integral membrane protein 1)
- PVALB (parvalbumin)
- H2AZ1 (H2A.Z variant histone 1)
- BTG2 (BTG anti-proliferation factor 2)
- SATL1 (spermidine/spermine N1-acetyl transferase like 1)
- SLC39A1 (solute carrier family 39 member 1)
- SGMS1 (sphingomyelin synthase 1)
- DYNLL1 (dynein light chain LC8-type 1)
- DMAC1 (distal membrane arm assembly component 1)
- HDGF (heparin binding growth factor)
- TRAM1 (translocation associated membrane protein 1)
- SBNO2 (strawberry notch homolog 2)
- PLXNA1 (plexin A1)
- KCNJ14 (potassium inwardly rectifying channel subfamily J member 14)
- FPGT (fucose-1-phosphate guanylyltransferase)
- ANG (angiogenin)
- CHGB (chromogranin B)
- KCNH6 (potassium voltage-gated channel subfamily H member 6)
- FAM3B (FAM3 metabolism regulating signaling molecule B)
- ANAPC15 (anaphase promoting complex subunit 15)
- SEMA3D (semaphorin 3D)
- SCN11A (sodium voltage-gated channel alpha subunit 11)
- SLC10A3 (solute carrier family 10 member 3)
- EBLN2 (endogenous Bornavirus like nucleoprotein 2)
- CSKMT (citrate synthase lysine methyltransferase)
- PHETA2 (PH domain containing endocytic trafficking adaptor 2)
- CBY3 (chibby family member 3)
- EBF1 (EBF transcription factor 1)
- TCEANC (transcription elongation factor A N-terminal and central domain containing)
- H2AC14 (H2A clustered histone 14)
- AGER (advanced glycosylation end-product specific receptor)
- KLHL32 (kelch like family member 32)
- VAMP5 (vesicle associated membrane protein 5)
- SLC5A11 (solute carrier family 5 member 11)
- DPH1 (diphthamide biosynthesis 1)
- RHOBTB1 (Rho related BTB domain containing 1)
- PLXNB2 (plexin B2)
- ZYG11B (zyg-11 family member B, cell cycle regulator)
- VPS53 (VPS53 subunit of GARP complex)
- NUCB1 (nucleobindin 1)
- NFU1 (NFU1 iron-sulfur cluster scaffold)
- TGFA (transforming growth factor alpha)
- KLRG2 (killer cell lectin like receptor G2)
- H2BC4 (H2B clustered histone 4)
- VDAC2 (voltage dependent anion channel 2)
- SLC24A5 (solute carrier family 24 member 5)
- AOPEP (aminopeptidase O (putative))
- SP8 (Sp8 transcription factor)
- ZNF823 (zinc finger protein 823)
- RTN2 (reticulon 2)
- RUMY4 (RUMY family member 4)
- HESX1 (HESX homeobox 1)
- PRMT9 (protein arginine methyltransferase 9)
- SGO1 (shugoshin 1)
- MAP9 (microtubule associated protein 9)
- RNGTT (RNA guanylyltransferase and 5'-phosphatase)
- EGFR (epidermal growth factor receptor)
- C3orf52 (chromosome 3 open reading frame 52)
- CCNF (cyclin F)
- SUPT20H (SPT20 homolog, SAGA complex component)
- VTI1B (vesicle transport through interaction with t-SNAREs 1B)
- RNASEH2C (ribonuclease H2 subunit C)
- SCAF8 (SR-related CTD associated factor 8)
- ZRANB2 (zinc finger RANBP2-type containing 2)
- PGM1 (phosphoglucomutase 1)
- DOLK (dolichol kinase)
